# DHX9

Organism: Homo sapiens
Source: Harmonizome dataset LINCS L1000 CMAP CRISPR Knockout Consensus Signatures
Set type: gene perturbation
Association: gene-gene associations by differential expression of gene A following perturbation of gene B
Measurement: gene expression by L1000 assay

DEAH (Asp-Glu-Ala-His) box helicase 9. This gene encodes a member of the DEAH-containing family of RNA helicases. The encoded protein is an enzyme that catalyzes the ATP-dependent unwinding of double-stranded RNA and DNA-RNA complexes. This protein localizes to both the nucleus and the cytoplasm and functions as a transcriptional regulator. This protein may also be involved in the expression and nuclear export of retroviral RNAs. Alternate splicing results in multiple transcript variants. Pseudogenes of this gene are found on chromosomes 11 and 13.[provided by RefSeq, Feb 2010] (NCBI Entrez Gene Database, 1660)

Increased expression (249):
CHAC1, AMIGO2, VTCN1, GNG11, H2AZ2, AKR1C2, PEG10, TIMM22, SLC38A1, TFRC, CXCL9, PLAAT3, EVI2A, ALDH2, GLS, AKR1C3, SKIC2, G0S2, AKR1C1, CLEC2B, HSPA6, LUM, TFPI2, WTAP, CXCL10,
FTH1, JCHAIN, IPO13, ID1, EXT1, ZEB1, SST, PLEKHM1, GSTM3, TNS3, COL11A1, TMEM14B, MIR22HG, ASNS, KRT7, NXN, SGCE, LY96, ODC1, AURKB, PMM2, CD40, ANXA4, ASPH, PPP1R3C,
PRKAR2B, CNPY3, BTF3P11, CILP, REG1A, PPP1R1A, MAGEA3, SH3TC1, BAD, MMP2, MDFIC, CLGN, ARNT2, CITED2, L1CAM, CMAHP, TRIM13, DSE, BICC1, LRRC15, SSBP2, FST, MET, ADIPOQ, MLLT3,
MMP1, PPP1R14B, CADM1, PIEZO1, LYPD1, COMP, MFAP2, ZNF395, FZD6, IL11, HDAC9, H2BC12, LYZ, ACSL4, GULP1, PLIN1, TXNDC9, TYMP, FOLR1, LGALS13, SLC29A1, CYP1B1, ASS1, TMPRSS4, TGFBI,
RGS3, SRM, SLC25A14, MMP3, COL9A2, MECOM, SYNE3, ICAM2, CP, CD55, HSPB1, MOSPD1, GREM1, TM4SF4, ETFA, CD2AP, PRKCI, MZB1, LIMCH1, PLK2, PLCB1, UCP2, ATP2B1, SNX7, TWF1,
FGG, XIC, EVI5, IGFBP1, CXCL11, MMD, RARRES2, MRPS12, CCL2, FOXF2, SH3BP4, TMEM165, VNN1, MOXD1, CAV1, PFN2, SLC38A2, ADGRG2, INPP5A, RPS5, ELK3, ANKRD28, MN1, ZNF415, CRTAC1,
PLXNB2, WASHC5, LDOC1, VPS72, LOXL2, LRRC1, YME1L1, PRDX3, DAPK1, PLAAT1, DYNLT1, PPIF, BEX4, EEF1E1, SLC1A1, CCNI, CCND1, NFKBIE, IARS2, TSPAN15, TGFB1, ATP2B2, GTF2A2, NINJ2, SUPV3L1,
AXL, CREB1, SULF1, HOXD1, TES, NMU, NVL, RNF5, PERP, POLR2I, DPP4, TRIB3, KMO, PLXNC1, ADGRG6, CCNG2, AHR, SLC25A46, BAG2, UCHL3, MCUB, COL6A2, CEL, PPP2R3A, TMEM70,
GCHFR, ZNF22, TIMM17B, MARS1, DCT, SPTSSA, TNFRSF17, COMMD3, CAV2, KRT19, PAFAH1B1, PAK1IP1, PDE10A, TAGLN2, SPINK1, GNA15, ATP13A3, GUK1, RHOD, AJAP1, DHRS2, ASPN, PNOC, WNT5B, STK3,
UBE2D1, INHBB, PSMB1, ACAN, E2F3, BTAF1, ZFPM2, AKR1B1, NPTX2, NR0B1, CLCN4, CIDEC, NPC1, TMEM134, ZNF544, LEP, ADAM9, ZNF239, SERPINB8, SNAP23, P3H2, FNDC3A, TUFT1, TM4SF1

Decreased expression (249):
TCTA, NTRK2, CEACAM5, TFF3, RPS4Y1, PHLDA1, EIF1AY, TCN1, PTPRN2, SLC27A2, TACSTD2, MAP7, AOC1, TFF1, PTCH1, SFRP1, ID4, NPIPB3, AMACR, CHP1, ASCL1, NES, LRP4, FGF13, FAR2,
AQP3, PLAT, WEE1, ESRP1, GPM6B, RAD23B, ZNF652, IRS2, KDM5D, A2M, NDRG2, FKBP5, EPCAM, SATB2, SH3YL1, AKAP12, AGTR1, S100P, COBL, CD81, PDIA3, RNF167, NFATC3, TLE4, CASP2,
CEACAM6, EXPH5, GNA13, NFAT5, CST7, HIRA, SPTBN1, KRT15, DNAJC7, FGFR3, GABRP, MSX1, STOM, ZBTB16, IL17RB, CDC42EP4, SPRY2, KLF4, KLK6, HOPX, CXCL14, ZBTB38, IGFBP2, SPARCL1, GALNT12,
NR2F2, HDAC6, SERPINA1, GRIA2, DAXX, CHGB, ARHGAP6, PDZK1, SORD, SLC16A1, AHCYL1, ENC1, CH25H, AK4, COG7, GREB1, AREG, MAGI2, CELSR2, FERMT1, FCGBP, CLDN8, SPARC, SYNE2, PI3,
ELANE, TARBP1, UGCG, PLPP3, GLUL, IL20RA, PCYOX1, AQP1, FXYD3, TENT5A, NR2F1, ARG1, BBOX1, SUCLG2, ASXL2, TGFBR3, EDN3, IFI27, KBTBD11, TGFBR2, FABP5, RNF125, KAT7, EIF5A, CTSG,
SERPINB5, TRIM29, DSG3, PITX3, EIF2S3, COQ8A, CDH1, MFSD6, CANX, MPHOSPH8, MSN, NUCKS1, ECHDC2, MARCHF3, GSN, NEBL, MYBPC1, DLST, HEY1, GTF2I, FAM107A, LEF1, SPATS2L, GSTK1, TFDP1,
LMNB1, RASA4, CTSW, TRIB2, CHPT1, SYT1, DIAPH2, EDEM3, ARL4A, CEACAM1, EFNB2, ALDH5A1, PEBP1, SNTB2, SLC44A4, RBBP4, AZGP1, TRH, GANAB, SLC2A3, PER2, NFIB, EDNRB, GATAD2A, USP18,
ABHD2, LIG1, DDX3Y, RRM1, TARP, SPRR3, RET, LRIG1, CERS6, CDH3, AGT, RBM34, POU4F1, SCAMP1, DHRS11, MUC5B, MSMB, ALDH1A2, ACOX1, LGALS9, ZNF264, QPCT, ACE2, TMEM176B, ABCG2,
ELAPOR1, TSPAN1, KLF9, LGALS3BP, SLC22A5, PUF60, DLK1, GPM6A, AZU1, ELF5, ETV1, ZKSCAN1, PTPRZ1, WT1, IMPDH2, YWHAH, VEGFD, SLC26A2, DUT, ATP2C2, TMEM176A, P2RX5, EPHB3, OLFM1, ADAT1,
ABHD17B, LAMP1, SCD5, PTN, FXYD6, CAVIN2, FAXDC2, WFDC1, MACF1, ADCY3, SMARCD2, SMAD5, KRT5, BSCL2, PRTN3, SIRAL2, HSD11B2, TAOK3, SPRR2B, GYPC, DNAJC3, HEPH, RNASE3, TRIM14

Link: https://ncbi.nlm.nih.gov/gene/1660
